SELENOS
Homo sapiens, CM4AI KOLF21J CRISPRi Gene Perturbation Atlas, Harmonizome

Up-regulated genes (214):
SIM2, PGC, CHRNA1, TMEM235, ODF4, SPINT4, GREP1, C8orf82, FAM81B, UQCC4, NTN5, KIAA1755, FAHD2A, TRIM10, TAB3, MS4A6E, DCP1B, GABRA4, SMIM22, KCNE1, GFM1, DUSP29, CPD, C6orf58, SURF4,
SAA4, DOLPP1, SHISA3, MUCL1, IQSEC2, GCM2, LY6G6C, NUDCD1, GAL3ST2, DNAH12, REM1, ABCA9, MS4A5, OR2L2, LEKR1, TEX38, C3orf80, CYP26B1, GZF1, MBLAC1, CPSF4L, BCR, POMT2, CDKN2B, SCML4,
SLITRK1, ZNF705A, LRRC32, PEAR1, EDN1, TRIM50, BMP5, SLC7A9, GBP2, PGA3, C3AR1, MPIG6B, SLC7A4, SPMIP1, ARHGAP15, TLCD3B, CCL15, GRAPL, TCP11, AKAP14, MTMR3, KCNA1, MPO, PTCHD3, GSTT4,
PNLIPRP1, MUC5B, TAS2R19, CD53, SPMAP1, ABCA10, DNAJC22, STK10, PRRX1, CPED1, WT1, FYTTD1, PLEKHG3, DOK7, TMPRSS3, PROP1, PI16, SERTAD2, TBXA2R, JPH1, ZIC3, HRG, ISL2, GPR179, B4GALNT1,
EEIG2, SLC5A1, GZMM, TNFRSF10C, DAND5, GGT7, RNASE7, ADGRA1, ZSCAN2, THEMIS2, THRSP, CD79A, PKP1, NIBAN1, H2AC1, CATSPERH, TMEM11, ZAR1, NELL1, FPR1, SMIM17, PTPN20, CABP4, OR14A16, KDM5A,
SPIN1, DEFB134, ZNF398, KRTAP13-4, CA6, GBP6, FGR, CIROP, OPRL1, GNAT3, PRR4, DMP1, AJUBA, S1PR3, TAS2R10, TRPM8, CYP4A22, ULBP1, CABCOCO1, KRI1, ABHD15, SPAG6, ALPK1, ZNF668, GRAP2,
NPIPB9, STXBP3, C1orf21, KLK11, COL4A1, IRAG2, CTAG2, GATA3, RAD54L2, BRINP2, OR4M2, HCCS, DYNAP, SIX3, FDFT1, GYS2, KLHL31, OR52E6, SLC4A1, CYSLTR1, AGBL1, TEX26, FCRLB, SPINK14, MAP3K14,
SLC6A12, RGS4, ACTL10, MCAM, RBM15, TNNI1, MNX1, C8orf74, GH2, AP5S1, DPPA3, RNASE9, MAJIN, COL21A1, UBA2, PRSS57, TMEM204, APOL6, ANKRD49, PHACTR3, FOXE3, APOA5, GLRA1, WFDC1, ADGRL2,
UTS2, CYP3A4, DSG1, SPANXB1, LGALS14, HYAL4, KIF4B, HNF4A, GC, PKHD1L1, GOLGA8K, ASIC5, IFITM5, MUC1
